Organism: Homo sapiens
Source: DSigDB
Evidence: expression signature from Connectivity Map microarrays

Up in MCF7 cells (2):
- MAFF (MAF bZIP transcription factor F)
- CCNG2 (cyclin G2)

Up in PC3 cells (2):
IL6 CXCL8

Compound: levomepromazine
